# CPC012 A549 24H-pz0004-10.0

Organism: Homo sapiens
Source: Enrichr library LINCS L1000 Chem Pert
Set type: genes differentially expressed after treatment with a drug or compound
Resource: https://clue.io/

Up-regulated or higher (112):
- ACO2 (aconitase 2)
- ACOT9 (acyl-CoA thioesterase 9)
- AICDA (activation induced cytidine deaminase)
- ANO1 (anoctamin 1)
- AP3S2 (adaptor related protein complex 3 subunit sigma 2)
- ARHGAP28 (Rho GTPase activating protein 28)
- ARHGAP32 (Rho GTPase activating protein 32)
- ARHGAP4 (Rho GTPase activating protein 4)
- ARID1A (AT-rich interaction domain 1A)
- ARL6IP4 (ARF like GTPase 6 interacting protein 4)
- ATP2B3 (ATPase plasma membrane Ca2+ transporting 3)
- ATP6V0A2 (ATPase H+ transporting V0 subunit a2)
- ATXN7L1 (ataxin 7 like 1)
- B3GALT4 (beta-1,3-galactosyltransferase 4)
- B4GALT4 (beta-1,4-galactosyltransferase 4)
- BMP8B (bone morphogenetic protein 8b)
- BRD4 (bromodomain containing 4)
- C2orf68 (chromosome 2 open reading frame 68)
- C2orf72 (chromosome 2 open reading frame 72)
- CA12 (carbonic anhydrase 12)
- CALU (calumenin)
- CAMSAP1 (calmodulin regulated spectrin associated protein 1)
- CAPN3 (calpain 3)
- CD3G (CD3 gamma subunit of T-cell receptor complex)
- CD40 (CD40 molecule)
- CD6 (CD6 molecule)
- CDC42EP1 (CDC42 effector protein 1)
- CDYL (chromodomain Y like)
- CIAO1 (cytosolic iron-sulfur assembly component 1)
- CLCN3 (Cl-/H+ antiporter 3)
- CLCN4 (Cl-/H+ antiporter 4)
- CSH1 (chorionic somatomammotropin hormone 1)
- CTTN (cortactin)
- CUL3 (cullin 3)
- CYP2R1 (cytochrome P450 family 2 subfamily R member 1)
- DCAF8 (DDB1 and CUL4 associated factor 8)
- DHRS12 (dehydrogenase/reductase 12)
- DNAH3 (dynein axonemal heavy chain 3)
- DPY19L4 (dpy-19 like 4)
- DUSP3 (dual specificity phosphatase 3)
- DUSP7 (dual specificity phosphatase 7)
- EBP (EBP cholestenol delta-isomerase)
- EFR3B (EFR3 homolog B)
- EIF4ENIF1 (eukaryotic translation initiation factor 4E nuclear import factor 1)
- EIF5A (eukaryotic translation initiation factor 5A)
- ELOC (elongin C)
- EPS8 (EGFR pathway substrate 8, signaling adaptor)
- ERLIN2 (ER lipid raft associated 2)
- ESR1 (estrogen receptor 1)
- FOS (Fos proto-oncogene, AP-1 transcription factor subunit)
- FSTL3 (follistatin like 3)
- FZD1 (frizzled class receptor 1)
- GGCX (gamma-glutamyl carboxylase)
- GP9 (glycoprotein IX platelet)
- GUCY1B1 (guanylate cyclase 1 soluble subunit beta 1)
- GUCY1B2 (guanylate cyclase 1 soluble subunit beta 2 (pseudogene))
- HDC (histidine decarboxylase)
- HNRNPA3 (heterogeneous nuclear ribonucleoprotein A3)
- HSPA13 (heat shock protein family A (Hsp70) member 13)
- HSPA8 (heat shock protein family A (Hsp70) member 8)
- HTT (huntingtin)
- ICMT (isoprenylcysteine carboxyl methyltransferase)
- IGFBP1 (insulin like growth factor binding protein 1)
- IGFBP2 (insulin like growth factor binding protein 2)
- IGLL3P (immunoglobulin lambda like polypeptide 3, pseudogene)
- IGLV1-40 (immunoglobulin lambda variable 1-40)
- ISL1 (ISL LIM homeobox 1)
- ITGB3 (integrin subunit beta 3)
- KAZN (kazrin, periplakin interacting protein)
- KCNJ12 (potassium inwardly rectifying channel subfamily J member 12)
- KCNK10 (potassium two pore domain channel subfamily K member 10)
- KLC2 (kinesin light chain 2)
- LOC100131510
- MKNK1 (MAPK interacting serine/threonine kinase 1)
- MYLK (myosin light chain kinase)
- NPBWR2 (neuropeptides B and W receptor 2)
- NPR2 (natriuretic peptide receptor 2)
- NPRL3 (NPR3 like, GATOR1 complex subunit)
- NR2F6 (nuclear receptor subfamily 2 group F member 6)
- NTRK2 (neurotrophic receptor tyrosine kinase 2)
- OR3A3 (olfactory receptor family 3 subfamily A member 3)
- PDE4DIP (phosphodiesterase 4D interacting protein)
- PDHX (pyruvate dehydrogenase complex component X)
- PDIA3 (protein disulfide isomerase family A member 3)
- PMP22 (peripheral myelin protein 22)
- PMPCA (peptidase, mitochondrial processing subunit alpha)
- PMS2P3 (PMS1 homolog 2, mismatch repair system component pseudogene 3)
- PNLIPRP2 (pancreatic lipase related protein 2 (gene/pseudogene))
- PPEF2 (protein phosphatase with EF-hand domain 2)
- PPP1R14B (protein phosphatase 1 regulatory inhibitor subunit 14B)
- PTPRD (protein tyrosine phosphatase receptor type D)
- RAB3GAP2 (RAB3 GTPase activating non-catalytic protein subunit 2)
- RARB (retinoic acid receptor beta)
- RBM6 (RNA binding motif protein 6)
- RETREG2 (reticulophagy regulator family member 2)
- REX1BD (required for excision 1-B domain containing)
- RMC1 (regulator of MON1-CCZ1)
- SIRT3 (sirtuin 3)
- SNHG20 (small nucleolar RNA host gene 20)
- SOX11 (SRY-box transcription factor 11)
- ST3GAL6 (ST3 beta-galactoside alpha-2,3-sialyltransferase 6)
- TALDO1 (transaldolase 1)
- TANC2 (tetratricopeptide repeat, ankyrin repeat and coiled-coil containing 2)
- TEFM (transcription elongation factor, mitochondrial)
- THAP12 (THAP domain containing 12)
- TMED10 (transmembrane p24 trafficking protein 10)
- TMPO (thymopoietin)
- TNK2 (tyrosine kinase non receptor 2)
- TOX4 (TOX high mobility group box family member 4)
- TWF2 (twinfilin actin binding protein 2)
- WNT7A (Wnt family member 7A)
- WSB2 (WD repeat and SOCS box containing 2)

Down-regulated or lower (80):
- ABHD17A (abhydrolase domain containing 17A, depalmitoylase)
- AMD1 (adenosylmethionine decarboxylase 1)
- ANKRA2 (ankyrin repeat family A member 2)
- ANKRD36BP2 (ankyrin repeat domain 36B pseudogene 2)
- AP1S1 (adaptor related protein complex 1 subunit sigma 1)
- ATG4B (autophagy related 4B cysteine peptidase)
- ATP1B1 (ATPase Na+/K+ transporting subunit beta 1)
- BATF (basic leucine zipper ATF-like transcription factor)
- BCAR3 (BCAR3 adaptor protein, NSP family member)
- BICD1 (BICD cargo adaptor 1)
- BSPRY (B-box and SPRY domain containing)
- C2CD2 (C2 calcium dependent domain containing 2)
- CABIN1 (calcineurin binding protein 1)
- CACFD1 (calcium channel flower domain containing 1)
- CACYBP (calcyclin binding protein)
- CARTPT (CART prepropeptide)
- CDC16 (cell division cycle 16)
- CDK9 (cyclin dependent kinase 9)
- CENPC (centromere protein C)
- CEP68 (centrosomal protein 68)
- CEP76 (centrosomal protein 76)
- CHIC2 (cysteine rich hydrophobic domain 2)
- CLN3 (CLN3 lysosomal/endosomal transmembrane protein, battenin)
- CNIH1 (cornichon family member 1)
- COL11A2 (collagen type XI alpha 2 chain)
- COPS2 (COP9 signalosome subunit 2)
- CREBL2 (cAMP responsive element binding protein like 2)
- CTF1 (cardiotrophin 1)
- CTNNA1 (catenin alpha 1)
- CTSD (cathepsin D)
- CXCR5 (C-X-C motif chemokine receptor 5)
- CYLD (CYLD lysine 63 deubiquitinase)
- CYP3A4 (cytochrome P450 family 3 subfamily A member 4)
- DDR1 (discoidin domain receptor tyrosine kinase 1)
- DHRS2 (dehydrogenase/reductase 2)
- DLGAP4 (DLG associated protein 4)
- DNMT1 (DNA methyltransferase 1)
- DOK1 (docking protein 1)
- DSG2 (desmoglein 2)
- EFNB2 (ephrin B2)
- EHBP1 (EH domain binding protein 1)
- ELK4 (ETS transcription factor ELK4)
- EML3 (EMAP like 3)
- EPOR (erythropoietin receptor)
- ETNK2 (ethanolamine kinase 2)
- FERMT2 (FERM domain containing kindlin 2)
- FGD6 (FYVE, RhoGEF and PH domain containing 6)
- GRIN1 (glutamate ionotropic receptor NMDA type subunit 1)
- GSTM2 (glutathione S-transferase mu 2)
- H4C11 (H4 clustered histone 11)
- HGF (hepatocyte growth factor)
- HNF4A (hepatocyte nuclear factor 4 alpha)
- HOXD10 (homeobox D10)
- HPS4 (HPS4 biogenesis of lysosomal organelles complex 3 subunit 2)
- HSPH1 (heat shock protein family H (Hsp110) member 1)
- IGHM (immunoglobulin heavy constant mu)
- IKBKB (inhibitor of nuclear factor kappa B kinase subunit beta)
- KLHL9 (kelch like family member 9)
- KYAT3 (kynurenine aminotransferase 3)
- LDAH (lipid droplet associated hydrolase)
- LHCGR (luteinizing hormone/choriogonadotropin receptor)
- MAP2K5 (mitogen-activated protein kinase kinase 5)
- MIA2 (MIA SH3 domain ER export factor 2)
- MISP (mitotic spindle positioning)
- NALF2 (NALCN channel auxiliary factor 2)
- NAXD (NAD(P)HX dehydratase)
- NPAS2 (neuronal PAS domain protein 2)
- NR4A3 (nuclear receptor subfamily 4 group A member 3)
- NREP (neuronal regeneration related protein)
- NRIP1 (nuclear receptor interacting protein 1)
- SFRP1 (secreted frizzled related protein 1)
- SGCB (sarcoglycan beta)
- SMC1A (structural maintenance of chromosomes 1A)
- STK38 (serine/threonine kinase 38)
- TAF6 (TATA-box binding protein associated factor 6)
- TBPL1 (TATA-box binding protein like 1)
- TENT5C (terminal nucleotidyltransferase 5C)
- TLE1 (TLE family member 1, transcriptional corepressor)
- TNFRSF21 (TNF receptor superfamily member 21)
- ZBTB24 (zinc finger and BTB domain containing 24)
